Organism: Homo sapiens
Source: Enrichr library LINCS L1000 Chem Pert
Set type: genes differentially expressed after treatment with a drug or compound
Resource: https://clue.io/

Up-regulated or higher (40):
- ABCA5 (ATP binding cassette subfamily A member 5)
- ABCA6 (ATP binding cassette subfamily A member 6)
- ABCC5 (ATP binding cassette subfamily C member 5)
- ADCYAP1 (adenylate cyclase activating polypeptide 1)
- ADH5 (alcohol dehydrogenase 5 (class III), chi polypeptide)
- AMACR (alpha-methylacyl-CoA racemase)
- AP1M2 (adaptor related protein complex 1 subunit mu 2)
- AQP7 (aquaporin 7)
- ASAP3 (ArfGAP with SH3 domain, ankyrin repeat and PH domain 3)
- ASRGL1 (asparaginase and isoaspartyl peptidase 1)
- BHLHE40 (basic helix-loop-helix family member e40)
- C6orf62 (chromosome 6 open reading frame 62)
- CCL5 (C-C motif chemokine ligand 5)
- CDHR1 (cadherin related family member 1)
- CFH (complement factor H)
- COL4A3 (collagen type IV alpha 3 chain)
- COX5A (cytochrome c oxidase subunit 5A)
- CRB1 (crumbs cell polarity complex component 1)
- CTNNA1 (catenin alpha 1)
- CYB5R2 (cytochrome b5 reductase 2)
- DERA (deoxyribose-phosphate aldolase)
- DPM2 (dolichyl-phosphate mannosyltransferase subunit 2, regulatory)
- EHMT1 (euchromatic histone lysine methyltransferase 1)
- EMC8 (ER membrane protein complex subunit 8)
- ERO1B (endoplasmic reticulum oxidoreductase 1 beta)
- FAM13B (family with sequence similarity 13 member B)
- GINS1 (GINS complex subunit 1)
- GPATCH8 (G-patch domain containing 8)
- H3C11 (H3 clustered histone 11)
- HESX1 (HESX homeobox 1)
- LOXL3 (lysyl oxidase like 3)
- MLLT11 (MLLT11 transcription factor 7 cofactor)
- NPM1 (nucleophosmin 1)
- PTK2B (protein tyrosine kinase 2 beta)
- RENBP (renin binding protein)
- SMNDC1 (survival motor neuron domain containing 1)
- SNCA (synuclein alpha)
- STK10 (serine/threonine kinase 10)
- TIPARP (TCDD inducible poly(ADP-ribose) polymerase)
- TRIM13 (tripartite motif containing 13)

Down-regulated or lower (43):
CRYZ SSTR3 ARID4B GUCY1A2 BAD CIRBP NPHS2 AMD1 PSORS1C2 ALDH9A1 CLOCK ABCA2 SERPINB13 DSN1 PLXNA1 PTPN21 DNAJC1 CDC16 FLJ11292 APOOL RREB1 EXOC2 CLEC1B ASB8 CD8B
KDM4A ASGR1 ALDOA ZNF329 NQO2 RFPL2 LAGE3 NALF2 ADCY1 RFX1 CLEC2B NPHS1 ACAT2 PPP1R14B EDA2R RPL18 PGAM1 ATOX1

Gene set: CPC010 MCF7 24H-BRD-K57457519-10.0
